Set: Hypoxic Inflammatory Renal Injury GSE70544 2
Species: Homo sapiens
Database: Enrichr library RNAseq Automatic GEO Signatures Human
Study: GSE70544
Set type: genes differentially expressed between conditions of a GEO RNA-seq study

Up-regulated or higher (250):
GALNT4, TENT5A, GBE1, APLN, PPM1L, DGKH, FAM199X, PHACTR2, TDRD3, MIER1, EIF2AK2, NMT2, B3GNT5, VNN3P, TAOK1, ATP13A3, AC004813.1, CD180, EDNRA, RIPOR2, CCL28, LLNLF-173C4.2, EIF4EBP3, RP11-298I3.5, GYS1,
AC063976.7, CCNT2, RP11-552F3.12, FRK, JMJD1C, DDR2, CLIP1, PRKCH, REL, CA9, LRRC58, VPS13A, SKIL, PDS5B, NPIPA5, ANKRD12, CENATAC, FER1L4, MSS51, ITCH, RIF1, PTBP2, CPSF6, ITGB1BP2, PTBP3,
ATP11C, ZNF43, PPFIA4, MIER3, MINDY2, TIGD6, DARS1, HSP90B1, UHMK1, BNIP3, CTD-2331H12.8, GLYATL1P2, TBL1XR1, PFKFB2, AC009950.1, USP37, AP000769.1, PLA2R1, TCAF2, GCSAM, RP11-159D12.5, PGAM1, GP6, ARL9, PANK3,
COLEC12, NRG4, DDX46, RICTOR, BNIP3L, C1S, SPAG4, FAM241A, TRIM6, HAUS6P3, MAB21L3, ANKRD20A4P, DNAJC13, PPT2-EGFL8, ZNF148, RPL6P27, PDE7A, PARP14, SALL4, GRID2IP, LHX4, ACSBG2, KIR3DX1, IGFBP3, TATDN2P2,
CHD1, UNC80, VEGFA, SHLD2P3, RP11-434D2.9, BNIP2, ACTR3B, ENTREP2, BACH1, AGL, SUZ12, PGK1, AC006978.6, AKT3, NUS1, NDRG1, CACNG8, SDAD1, SAR1A, RNASET2, EGLN3, CSGALNACT1, RP5-1000K24.2, CXADR, RPLP0P6,
ZNF439, ZNF107, ZNF525, EHBP1, ZFP91-CNTF, MBNL1, PIAS2, CD46, SLC38A1, HELLS, AKAP12, USP25, BOD1L1, LRP2BP, FGF2, REV3L, NAMPT, SHLD2, GNAQ, SEC63, ANO7, RAMACL, NPIPB6, MAP3K2, AC010970.2,
ZNF100, CCNL1, NRIP1, DDIT4, TRIM73, RP11-697N18.3, GTF2A1, TOPBP1, RESF1, ZNF721, HK2, SMG1, ERCC6L2, ZBTB21, KBTBD11, FGD4, SPAST, AK2, CCL5, IL6ST, FSD1L, PNN, PDK1, MOSPD2, ASPH,
PRUNE2, ENO2, PDE4B, DOCK11, KLRA1P, DENND5B, SMG1P1, FAM111B, AGAP4, WDR35, RP11-32B5.1, ZC3H11D, RNF145, PTPRH, LDHA, BOLA2P2, AK4, EP400P1, STKLD1, POU5F1, VWDE, PCDHB1, SAMD9, GPD2, USP16,
ZNF267, FNIP1, ITGB8, NKTR, ARRDC3, NF1, USP34, FOXN2, MED12L, NSRP1, WNT5A, DNAH7, SLC16A7, GCSH, IFT81, ZNF117, RP11-762I7.5, GON7, C5AR2, STC1, SRSF10, IFIT3, POU5F2, SYTL2, PPP2R3A,
ZNF569, SRSF11, DRGX, SRP72, RHOQ, TMEM47, VLDLR, RASA2, ATP2B1, TPI1, ADAM10, POLI, ADAMTS15, RASL11A, F3, ZNF84, SOCS4, IBTK, RAET1E, RP11-61L23.2, THOC2, ZNF268, SMC3, PFN1P2, RP11-47I22.4

Down-regulated or lower (250):
AARS2, ABCA7, AC090498.1, AC145212.2, ACMSD, ACO2, ACSM2A, ACTA2, ADAM15, ADCY5, AFAP1L2, AHCYL2, AHNAK2, AIP, AKAP3, ALOX5, APOC1, ASS1, B3GNT3, B4GAT1, BAX, BBC3, BCL2L2-PABPN1, BLCAP, C7orf25,
CADPS2, CARD14, CASZ1, CCK, CLCN4, CLDN15, CLDN3, CLDN4, CLIC3, CLIP3, CNKSR1, CNNM3, COL9A3, CORO1A, CPSF1, CPSF1P1, CPVL, CRAT, CRIP1, CRTC1, CRYL1, CTAGE8, CTD-2207O23.12, CTD-3074O7.11, CYGB,
CYP1A2, CYP2J2, DAAM2, DHRS4, DISC1, DMRTA1, DNAJB1, DNAJC25-GNG10, EDA2R, EFHB, EFNB1, EGR1, ELFN2, ENTPD8, EPHX2, EPS15L1, ERI3, FAM13C, FAM234A, FAM50B, FBF1, FBXL2, FBXL7, FCGRT, FOXO3B,
FTL, GAL3ST4, GAMT, GAS6, GATA2, GLB1L2, GLI2, GLYAT, GPR153, GRN, GRTP1, GTF2H2B, H1-2, HDAC11, HHAT, HNRNPA1L3, HS3ST3B1, HSF1, HSPG2, HTR1D, IGSF9B, IKBKGP1, IL36R, ISL2, ITGB4,
ITPKB, JOSD2, KANK3, KCNG1, KCNN4, KIAA0513, KIF26B, KLHL4, KPTN, KREMEN2, KRT8P12, KSR1, LARP6, LRRC23, LRRC75B, LTBP2, LTBP4, MAMLD1, MAN1C1, MAP1S, MAP3K3, MAPK10, MARK4, MDK, MIER2,
MMP2, MPV17, MRPL41, MSRA, MTCL2, MTRNR2L8, MUTYH, MYOM3, MYT1, NACAD, NAP1L2, NDST2, NECAB1, NECTIN4, NEU1, NFATC2, NME1-NME2, NOTCH1, NPDC1, NPIPB9, NQO1, NT5C1B, NTN1, OMA1, PDE4A,
PHLDA3, PIK3IP1, PITX1, PKD1P5, PLD3, PLXNA1, PMF1-BGLAP, POC1B-GALNT4, POLR1H, PPDPF, PPP2R3B, PRADC1, PREX1, PRR29, PRSS16, PTGDS, PTGER1, PTPN6, RFNG, RHOD, RIMBP3B, ROCK1P1, RP1-130H16.18, RP11-108M9.5, RP11-124L9.6,
RP11-467J12.4, RP11-529K1.3, RP11-79D8.2, RP11-80H18.3, RP11-989E6.13, RP5-1187M17.10, RPAP1, RPL3P4, RPL4P5, RPUSD3, RTN4RL2, SAP30L, SEMA4F, SIDT2, SLC12A7, SLC22A2, SLC35D2, SLC37A1, SMARCAL1, SMPD1, SNURF, SOX12, SPATC1L, SPECC1L-ADORA2A, SPINDOC,
SRPX2, STK40, SYNE3, SYT7, TACC3, TBC1D13, TBC1D25, TBXAS1, TENM4, TENT5B, TENT5C, THBS3, THBS4, THSD1, TLN2, TM7SF2, TMEM115, TNC, TOM1L2, TP53I13, TPRN, TRAIP, TRAPPC5, TRIM3, TTLL11,
TTYH2, UBE2F-SCLY, UBE2S, UBL7, UNC13D, UXS1, VASN, VILL, VPS37D, VWCE, WDTC1, WNT9A, WSCD1, XKR8, YIPF2, ZBTB45P1, ZDHHC14, ZDHHC18, ZKSCAN7, ZNF185, ZNF496, ZNF543, ZNF581, ZNF8-ERVK3-1, ZSCAN22
